Organism: Mus musculus (genes given as human orthologs)
Source: Harmonizome dataset RummaGEO Gene Perturbation Signatures
Set type: gene perturbation
Association: gene-gene perturbation associations by differential expression of genes across RNA-seq samples from NCBI GEO
Measurement: gene expression by RNA-seq

Increased expression (469):
ABCA1, ABCA12, ABTB1, ACVRL1, ADAMTS6, ADCY5, ADCY7, AGO4, AHNAK, AKAP5, ALPK3, AMER1, AMIGO1, ANGPT2, ANKS3, ANXA1, AP3B1, AP4M1, ARC, ARHGAP18, ARHGAP31, ARHGAP6, ARHGEF18, ARID3A, ARID5A,
ARID5B, ARRDC3, ARV1, ASB2, ATG13, ATG14, AZGP1, B3GNT8, B3GNT9, BAIAP2, BBC3, BCL6B, BCL7A, BDKRB2, BEND7, BFAR, BHLHE40, BMAL1, BMERB1, BMF, BRINP3, BSDC1, BTC, BTG2, C16orf96,
C6orf120, CACFD1, CAMK2N1, CARD10, CARD6, CASP2, CATSPERH, CCDC110, CCDC183, CCDC191, CCDC28A, CCDC66, CCDC92B, CCDC9B, CCL2, CCN4, CCNG2, CCPG1, CDC42EP1, CDH5, CDK19, CDKN2AIP, CELSR1, CERKL, CFAP45,
CHMP1B, CIRSR, CISH, CMTM6, CNN2, CNNM2, CNNM3, CNTN5, COL24A1, COQ8A, CPEB1, CRACR2A, CREBL2, CREBRF, CSF1, CSF3, CSPP1, CTDSP2, CXCR6, CXXC4, CYB561A3, CYB561D1, CYP27B1, DCP1B, DHX40,
DIO2, DKK1, DLG3, DLG4, DNAAF8, DNAJB5, DNAJC1, DNAJC28, DNASE2B, DORIP1, DPY19L3, DRD1, DTX3L, DUSP2, DUSP4, DUSP5, DUSP6, DYNLT2, DYRK1B, E2F8, EGF, EGR1, EGR2, EGR3, ELK4,
EMP1, ENC1, ENDOV, ERLN, ETS2, EXT1, EZH1, F2RL2, FAM131A, FAM187A, FAM78B, FASTKD3, FAT2, FAT3, FBXL12, FBXL20, FBXL3, FBXO32, FBXO8, FHL1, FHL3, FLCN, FNIP1, FOS, FOSL2,
FOXJ3, FOXO3, FRAT1, FRAT2, FST, FZD5, FZD7, GABARAPL1, GABBR1, GCNT4, GEMIN8, GFRA2, GID4, GLB1L, GLIPR1, GOLGA5, GPR146, GPR22, GPR75, GRAMD4, GRHL2, HARBI1, HBP1, HDX, HECA,
HJURP, HMG20A, HMGB3, HS6ST1, HSD17B11, HSPA1L, ID4, IL6, INAFM2, ING5, INSM1, INTS6L, IRAG1, IRAK2, IRF2, IRF2BP2, IRS2, ITGA1, ITGB3, ITPRIP, IYD, JUNB, KBTBD11, KCNB1, KCTD12,
KDM3A, KDM5B, KDSR, KIF24, KIZ, KLF10, KLF11, KLF5, KLF6, KLF7, KLF9, KLHL15, KLHL24, KLHL4, KMT5B, KRABD3, KSR2, LAMA4, LAMP2, LAS1L, LEF1, LETM2, LHX1, LIF, LIMA1,
LMBR1L, LORICRIN, LPAR4, LPIN1, LPL, LRRC4C, LRRC55, LURAP1L, MACO1, MAFB, MAFF, MAFK, MAGEA4, MAP3K14, MAP3K8, MARCHF4, MCTP1, MCTP2, MEST, METTL27, MFAP3, MIA, MIDN, MLLT6, MNT,
MOB3A, MSL2, MSN, MTUS1, MXD1, MXD4, MYADM, MYCN, MYCT1, NAB2, NARF, NATD1, NBR1, NEMP1, NEMP2, NFKB1, NHSL3, NIPAL3, NOD1, NOX1, NPAS4, NR1D1, NR4A1, NR4A2, NR4A3,
NTN1, NUAK1, NUB1, NUP210L, NXT2, OCEL1, OCRL, OLFML2A, ONECUT2, OPTN, OR51C1, OSBPL2, P2RX7, P2RY14, PAN2, PCNX2, PCYT1B, PDCD4, PDP1, PHLDA1, PIK3IP1, PIM1, PIM3, PITPNC1, PJA1,
PKHD1L1, PLA2G4A, PLD1, PLEKHA5, PLEKHF1, PLEKHG2, PLEKHO2, PLPP3, PLXNA2, PMP22, PNMA5, PNRC1, PPFIBP2, PPL, PPP1R13B, PPP1R26, PRDM8, PRKAB2, PRKG2, PROKR1, PRR9, PSKH1, PTGIR, PTGR3, PTPN5,
RAD52, RALGDS, RAP2C, RASGEF1A, RBM33, RBM5, RCCD1, RELB, REST, RETREG3, RFWD3, RFX5, RHEBL1, RMP64, RNF103, RNF169, RNF19A, RNF44, RPS27A, RPS6KA5, RRAD, RRAGB, RTL6, RXRG, SALL1,
SAMD5, SCML4, SCUBE3, SEMA4C, SERINC5, SERPINA10, SERTAD1, SERTAD4, SETBP1, SFT2D3, SGK1, SH2B3, SH3PXD2A, SIX5, SKIL, SLC16A8, SLC25A53, SLC28A3, SLC30A1, SLC37A1, SLC38A9, SLC43A1, SLU7, SMCR8, SNN,
SNX9, SOX4, SOX6, SOX8, SPDYA, SPRED1, SPRED3, SPRY1, SPRY2, SRF, SSTR2, SSTR3, ST6GAL1, SUN2, SYNPO2, TAF8, TAS2R60, TCHP, TCP11L2, TENT4A, TFF1, TGFB1I1, THBS1, TIMP4, TLE3,
TLR6, TMC8, TMEM121B, TMEM185A, TMEM186, TMEM209, TMEM252, TMEM51, TMEM62, TNFAIP2, TOMT, TRAF5, TRIB1, TRIM17, TRIM24, TSC1, TSHZ2, TTC17, TTC33, TUG1, TXNIP, UBALD1, UBALD2, ULK1, UNC5D,
UNK, USP27X, USP28, USP29, VAMP1, VASN, VEGFC, VSX2, WDR1, WDR48, WDR59, XNDC1N, YPEL1, YPEL2, YPEL4, ZBTB1, ZBTB10, ZBTB2, ZBTB39, ZBTB44, ZBTB46, ZBTB5, ZDHHC24, ZFP36, ZFP36L2,
ZFTA, ZFYVE1, ZHX2, ZKSCAN5, ZKSCAN7, ZNF217, ZNF394, ZNF473, ZNF532, ZNF597, ZNF608, ZNF646, ZNF660, ZNF7, ZNF740, ZNF831, ZSWIM4, ZSWIM9, ZYX

Decreased expression (709):
NCAN ZNF703 SLC35B2 NFYC SPRYD3 ADI1 RAD51B WDR5 FN3KRP SHB XRCC5 APEX1 TNFAIP1 PSPH CISD1 SAP30 PRR5 SYT17 ASF1B YWHAH FANCE RAB3IL1 RPL36AL USP10 COMMD5
FBL IL20RB ESPN COA3 MRM2 TXN2 ICAM2 PCCA MCAM TAMALIN SPNS1 COPZ2 SLC38A7 MAP6D1 NDUFS3 NDUFB7 TLCD3A IMPA2 AURKB MITD1 POLR2D GNA12 PEDS1 PDSS2 NUP62
MEN1 SNTA1 NFE2L1 CPTP TRIAP1 TRIM55 SLC35B1 RITA1 BUB3 TARS2 RPS19BP1 GPN2 GEMIN7 TOMM40L ENDOG SACK1D NDUFB3 TTLL1 TBC1D7 CHAC1 SLC5A6 SDF2L1 RBM8A PLEKHH3 SLC16A3
ATF3 PPP1R8 SELENOM OPRL1 EIF4E3 NUDCD3 GAMT SEMA7A GATA3 RIMS4 ZMAT2 PTRH2 SNAP47 GRB2 JMJD6 IL17RC BPGM USB1 UQCC1 KTI12 TMEM107 LGALS1 CDCA8 WDR82 BCAN
NUDT19 RNF4 METRN DTD1 RAB3D RCN3 KCTD13 TMED10 ABHD17A CACTIN CDR2 HAX1 NDUFA8 TAMM41 MTHFR KLHL25 ARL6IP1 CHLSN BUD23 PNPO MAPK14 BSG KAZALD1 PYGO2 PELO
DPCD MRPL53 EDEM2 EPDR1 FBXO17 BORCS5 CDC34 DKK4 YWHAG NHERF1 RETSAT FBLL1 MPV17L2 TMEM248 RWDD4 SDR39U1 MMP11 MIMS2 HEBP1 UMPS GTSE1 EIF4A3 IDH1 NIPSNAP1 WDR77
NELFB JDP2 LRRC3 DUS1L PPP1R14B CHCHD2 PRKCZ LRRC20 HMX2 FAAP24 MANF DUSP8 SEC13 ADCK1 DNPH1 CDKL3 ATP6V1E1 YTHDF1 DDX39A EBPL SMARCD2 SLC1A4 NOP2 NECAP2 BLOC1S5
TIGAR IMPDH1 TRMT2A DPYSL2 TMEM119 RNF113A HDAC1 SIAH2 ODC1 PDXK KCNN1 SMIM1 RARG GLRX5 QNG1 FAM43B IGFBP2 RAF1 GPX4 PMVK ATMIN HSPB8 GPC1 GPD1L LGI3
PPIL1 NAAA HGH1 WARS1 PFDN2 GATD3 TMEM37 RPS6KA4 SIGIRR ZWINT EBP LMAN2 HEXIM1 GMPR2 CHCHD4 ORMDL3 TAGLN2 NKIRAS1 SYNGR1 ERG28 RABL6 MRPS34 USP39 ITPKA TAF10
HARS1 TSFM GMPR GLS2 FEN1 RELL2 AIF1L SAC3D1 COPS3 DNAJB1 MFAP5 POLR2C GTF2H3 CYB561D2 AMZ1 RCC1 MID1IP1 VWA1 ANGPT4 XBP1 C15orf40 CMAS CALR BTBD2 PIMREG
G0S2 NDUFB8 THAP11 NRF1 OST4 RPS6KL1 ITGB5 NPTXR MTMR7 PSMG3 TIMM22 SLC25A3 CCT7 SQLE OAZ1 CTR9 DBR1 RAB5IF CBY1 RPP25 IFRD2 POMT2 CYB5R1 YARS1 UBE2C
CNOT8 SLC40A1 POLR1E GNA11 ESYT1 POLR2E NADK CD9 MED22 EHD2 LCK PLA2G2E DYRK3 TP53I13 RPIA RANGAP1 GADD45B HERPUD1 ATOX1 TNNI1 NOP16 SLC7A5 SYT3 NUDT3 CCDC51
PPCS CD1D MDH2 SUSD2 TEKT1 OTUB2 SLC25A29 AEN DHRS7 MOGS PGAM1 HES3 TPM3 COQ7 STARD5 PPME1 PSME3 TRIM35 ELP6 H2AZ1 ZNFX1 THEM6 ARHGDIG G3BP1 ARF1
MED18 TACC3 P3H1 CIART NUDC PSEN2 UPP1 MTHFD2 MON1A MXRA7 RNPEP TPI1 MTFR1L MTX1 TYRO3 TXNDC15 GIPC2 BRD3OS CCND3 PAK1IP1 TSC22D3 MPI SNX15 NDE1 NTMT1
SUOX GRHPR DYNLL2 CTSL HILPDA NXT1 GNE PAF1 MRM3 UCK2 ALDH1B1 PTH1R EMC9 TLE5 PSMB10 WFS1 SLC38A10 ERCC3 NDUFAF8 BAD P4HTM PGM1 HTR3A YKT6 CCDC69
NDRG4 RUVBL1 MESD EFHD2 PPP1R15A TUBA1C AHSA1 RAB4A GDF15 ADGRA1 GLUL GALNT2 PGP PCTP PCYOX1 EEF1AKMT1 TMEM205 FBXO2 NDUFAF3 CKAP4 NAGPA NFIL3 SCLY CMPK2 SAMD10
MED8 EMC4 SMG8 GRWD1 CSDC2 GATC MRPL28 EXT2 RPS7 SEPTIN8 BCL7C TXNDC5 POLR2F GCK NECTIN4 TRIM62 SAE1 NUDT22 DRC9 LAGE3 DHCR7 INTS9 RBKS ISG20L2 FAM220A
RRS1 SLC9B2 NUDT16L1 NUDT1 CEND1 NUP37 RNF187 TAP2 UFSP1 SLC45A1 TMEM97 PRRT3 SDHB INTS15 HPDL ANKRD34A KPNA2 SCRN1 SZRD1 TOMM40 FKBP4 TXNL4A ALDH2 LMAN2L SMPD1
PYCR2 PRPSAP2 KANSL2 STIP1 HNRNPAB ZNHIT3 TMEM43 SCT ANXA4 GSN DHX32 ATG4D GOT1 IGSF23 CASKIN2 RTN4IP1 CITED2 POFUT2 INTS14 ILRUN ISY1 ISG15 HDHD5 SCRN2 BACC1
LRFN1 LMO2 HIGD1A TAOK3 ALDOC AKT1 GBX1 ACADVL ANKRD9 EIF4A1 CCNJL SUSD5 SIGMAR1 DRAXIN FADD BDH1 GNG3 TBC1D20 CNNM4 ITGB1BP1 PTK2B CAPN10 GPAA1 ASB16 TSKU
AGFG2 PDIA6 P4HA2 SNRNP40 NT5C POP5 TPRN ACTR3B GHRH SMPDL3B GUSB SMOC1 SSU72 MRPL16 UNC5A SMIM30 TPX2 AMHR2 PLPP7 FKBP11 SEPHS2 AARS1 LLGL2 PRMT2 ALYREF
DCTPP1 FAM171A1 TATDN2 CRTAP YJU2B ADAM15 MCHR1 CHID1 NRBF2 KIAA2013 VAMP8 RAMP2 MT3 EEIG1 NDUFB2 KDELR2 CCDC106 FBXO42 COIL RBMS2 ADM2 NOP9 AURKA CDCA7L PNPLA3
ATF4 CDC42SE2 CARD19 PPP2CA PRMT9 TIMCC TULP3 CDKN2D BAG2 SLC25A22 NIF3L1 WRAP73 SLC25A20 SPATA2 MYORG MLXIPL GMDS TMEM41A EIF4EBP1 RUMY1 TMEM161A FHDC1 NANS MSMO1 SESN2
BUB1B SLC39A4 DPH2 MRPS16 KCTD20 ABHD8 PLBD2 EXTL1 ENOPH1 CAMKK1 GALE AAR2 HOPX STX2 PARVB POLE4 GLDC PI4KB RHOU SLC27A3 FPGS C9orf78 MRPL46 TSLIG3B DBH
TTL BTD TPMT SERTAD3 JPH3 SPATS2 CLN8 TOMM20 WDR18 RPL7L1 MINPP1 CALM3 HSPA5 PECR TSPAN15 BCAT1 KBTBD4 ATCAY C4orf46 TUBA8 CCDC92 PRADC1 GCAT SLC25A33 ACTR5
PTPMT1 PLCH2 STC2 TACO1 SH3GL1 GH1 SDC1 IGSF8 GRPEL1 ITPA DHODH DDIT4 CRLF1 NCS1 TRIB3 SPSB2 TLR2 NDUFA13 MAN1B1 ABT1 CCDC102A UBE2G2 PPIH BAMBI TSLIG3A
SARM1 CLNS1A SAR1A WEE1 GTF2H4 GUCA1A PEPD TUBD1 INHBE HMOX1 LONRF1 AARSD1 IL11RA NEFH NUDT8 SDHD LDHA ARL4D LSM7 PSMD7 LINS1 PDIA4 SIRAL1 GM2A RBX1
SDHC DIPK1B FDPS MOSPD3 ARL6IP5 PA2G4 DNAJC22 CDSN MKNK2 NPM3 SNRPN CRELD2 WDR12 ID1 NDRG2 C1orf35 SRXN1 USF1 TMEM208 LHX5 NAPEPLD MTFP1 CDR2L SLC16A10 SNX31
HSPA2 XYLT2 MRPL4 POMGNT1 CHMP7 STEAP3 EIF1AD HASPIN HTRA2

Gene list: GSE167324_1_v_0_eif4e_mouse
n2a ctrl vehicle rna seq cell line neuro 2a neuroblastoma wt dmso 2hrs vs n2a ko torin1 rna seq cell line neuro 2a neuroblastoma eif4e3 2hrs (RummaGEO, )
Study: GSE167324
Link: https://rummageo.com/term-search?q=GSE167324
